Organism: Homo sapiens
Source: Enrichr library LINCS L1000 Chem Pert
Set type: genes differentially expressed after treatment with a drug or compound
Resource: https://clue.io/

Up-regulated or higher (55):
ARID5A, AKAP13, PTGDR, CCL25, NALF2, CRYZ, JUN, CEP76, TCF7, COL8A2, AKT1, C2CD5, CDHR1, C5, ERLIN1, CRLF2, ALOX5AP, NR3C1, MPC2, ADSL, APOE, DNAH9, UBE2C, DCAF8, HNRNPH3,
RBM15B, FUT1, ATXN7L1, KBTBD11, MNAT1, WASHC3, ADH5, LIMCH1, PDE4DIP, MAP4K5, CYP2W1, ACSF2, CDKN2D, MAIP1, GRID2, DYNC2LI1, CPA4, GJD2, PSMB5, ATF1, CROCC, L1CAM, DCAF10, CDH3, AASS,
SNCA, ASRGL1, APOOL, CEP72, ABI2

Down-regulated or lower (5):
- HHEX (hematopoietically expressed homeobox)
- SLC2A6 (solute carrier family 2 member 6)
- EIF4ENIF1 (eukaryotic translation initiation factor 4E nuclear import factor 1)
- IDH2 (isocitrate dehydrogenase (NADP(+)) 2)
- EDDM3B (epididymal protein 3B)

Gene list: CPC006 PC3 24H-fk506-22.2
